# CPC014 MCF7 6H-BRD-K05977823-10.0

Organism: Homo sapiens
Source: Enrichr library LINCS L1000 Chem Pert
Set type: genes differentially expressed after treatment with a drug or compound
Resource: https://clue.io/

Up-regulated or higher (16):
ARL4A CLDN7 DGCR6L DR1 ELAVL2 ENC1 FAH GNL3L ITIH4 KCNA3 LOXL2 MIIP PPP1R14B STXBP1 TNFAIP8 UBQLN2

Down-regulated or lower (7):
CACNB2, CEP104, JADE2, PCLAF, RFX5, SMNDC1, ZSCAN16
